Set: Genes Up-Regulated In Mbnl2 Binding Sites In Hippocampus From Myotonic Dystrophy 1 Patients Vs Healthy Controls GSE68890
Species: Homo sapiens
Database: Enrichr library HDSigDB Human 2021
Study: GSE68890
Set type: gene signatures collected for Huntington's disease research
Resource: https://www.hdinhd.org/

Genes (16):
- CLINT1 (clathrin interactor 1)
- CNDP1 (carnosine dipeptidase 1)
- CRYL1 (crystallin lambda 1)
- EIF2AK3 (eukaryotic translation initiation factor 2 alpha kinase 3)
- KDM5C (lysine demethylase 5C)
- KRIT1 (KRIT1 ankyrin repeat containing)
- LRP8 (LDL receptor related protein 8)
- MAP3K4 (mitogen-activated protein kinase kinase kinase 4)
- MYO16 (myosin XVI)
- NPPB (natriuretic peptide B)
- PIM1 (Pim-1 proto-oncogene, serine/threonine kinase)
- POU6F2 (POU class 6 homeobox 2)
- PTH2 (parathyroid hormone 2)
- RAI1 (retinoic acid induced 1)
- ST8SIA6 (ST8 alpha-N-acetyl-neuraminide alpha-2,8-sialyltransferase 6)
- ZNF384 (zinc finger protein 384)
